LJP005 HS578T 3H-CGP-60474-10
Homo sapiens, Enrichr library LINCS L1000 Chem Pert

Set type: genes differentially expressed after treatment with a drug or compound
Resource: https://clue.io/

Up-regulated or higher (67):
SCARB2 IGFBP2 ITM2A HMGN3 PTN ACTC1 OGT CD24 PEG3 SELENOP RRAGD PAPSS1 ISG15 COMMD10 MMP9 CADM1 HP NTS ORM1 MT1E RGS13 CERS6 GPM6A MAOA IFI6
IFI44L ITGAV GSN NUPR1 MT1F RBP1 CP LINC00342 IKBKE ANKRD36B POSTN SULT1C2 STS ABAT QPRT MFAP5 C3 MYO1B ZFPM2 CFB EIF5A TNNC1 RCN2 GALNT12 ACTR2
HERC6 STEAP3 ZNF91 CKB DDX60 SELENOW SPATA20 SEL1L3 IFIT1 TNNT1 DNAJC10 CHI3L1 MXRA5 GOLGA8B AP3S1 PADI2 GOLGA8A

Down-regulated or lower (125):
ADM, ADRB2, AQP3, ARL4C, BAG3, BAMBI, BASP1, BHLHE40, BTG1, CBR3, CCNA2, CCNF, CD55, CDC25A, CDCA4, CDKN1B, CEBPB, CX3CR1, CXCL1, DDIT4, DDX10, DEPP1, DKK1, DNAJB1, DUSP7,
EIF4A1, EPHA2, ETS2, FOSL1, FOXO1, GADD45A, GADD45B, GATA2, GATA3, GCH1, GCLM, GEM, GPATCH8, GPRC5A, HES1, HLA-DQA1, HMGCS1, HMOX1, HOXA10, HOXA5, HSPA6, ID1, ID2, ID3, IDI1,
IER2, IER3, IER5, IGHM, IGKV1-5, IGL, IGLJ3, IGLV2-23, INSIG1, JMJD6, JUNB, KAT6A, KDM3A, KLF10, KLF2, KLF4, KLHL21, KRT14, KRT7, LDLR, LRIG1, MAFB, MAFF, MAT2A, MCL1,
MID1IP1, MME, MYC, NFKBIA, NKX3-1, NOP56, NUP62, NXT1, PFKFB3, PFKP, PHLDA1, PIM1, PPBP, PPIF, PROM1, PTX3, RBMS1, RGCC, RHOB, RIPK4, RUNX3, S100A12, S100A8, SCUBE2, SERPINB9,
SERTAD2, SGK1, SIK1, SLC16A3, SLC20A1, SMAD7, SNRK, SOX4, SOX9, SPOCK1, SRGN, TACSTD2, TBP, TBX3, TFAP2C, TGFBR3, THBS1, TIPARP, TSC22D2, VCAN, WEE1, XBP1, YRDC, ZFP36L1, ZFP36L2
